Gene list: A549 ENMD-2076 100NM 24H
Species: Homo sapiens
Database: Enrichr library Sciplex Drug Perturbation Signatures 2025
Set type: genes differentially expressed after treatment with a drug or compound
Resource: https://jaspar.elixir.no/

Up-regulated or higher (500):
ABCC1, ABCC2, ABL1, ABTB3, ACIN1, ACTN4, ACTR2, ADAM10, ADAM15, ADAM9, AHCTF1, AHNAK2, AKR1B1, AKR1B10, AKR1C1, AKR1C2, ALCAM, ALDH1A1, ALG13, ANAPC10, ANAPC16, ANKRD11, ANKRD17, ANKS1A, ANXA1,
ANXA2, AOPEP, APBB2, APRT, AQR, ARFGEF1, ARHGAP17, ARHGDIA, ARL4C, ARL6IP1, ARPC2, ASF1B, ASPM, ASXL2, ATAD2, ATM, ATP5F1E, ATXN10, ATXN7, B4GALT4, BCL2L1, BDP1, BIRC5, BLTP2, BRI3BP,
BTBD1, BTG1, BUD23, CAMKMT, CANX, CAPN2, CAVIN1, CCDC77, CCT7, CD151, CD2AP, CD81, CDC42BPB, CDC50A, CDC6, CDK13, CELSR1, CENPE, CEP112, CEP126, CEP350, CEP83, CERS6, CERT1, CGGBP1,
CHD3, CHDH, CHORDC1, CISD1, CKAP4, CLIP1, CLSPN, CMIP, CNOT1, COG5, COP1, CPEB2, CPNE4, CPPED1, CREG1, CUEDC1, CUX1, CYB5B, CYRIB, DAND5, DARS1, DCBLD2, DDX11, DDX17, DDX50,
DDX56, DENND4C, DEPDC1B, DFFA, DHCR24, DIAPH2, DICER1, DIPK1A, DMD, DMXL2, DNAJA1, DNMBP, DOCK1, DOCK10, DOP1A, DPP8, DST, DYNC1LI2, DYNC2H1, DYNLL1, ECT2, EEF2, EHD2, EHMT1, EIF4B,
EIF5B, ELF3, ELOB, ELOVL6, EMSY, ENAH, ENC1, ENO1, EPB41L1, EPN1, ERC2, ERCC3, ERCC6L2, ERH, ERLIN2, EVC2, EXO1, EXOC6B, EXT1, EZH2, FAM114A1, FAM135A, FAM13B, FAM91A1, FANCI,
FARSA, FAT1, FBXO22, FCHO2, FGFR4, FLNB, FMNL2, FOXK2, FOXM1, FRK, FTH1, FTL, FUBP1, GALNT10, GALNT15, GAPDH, GCLC, GCLM, GDE1, GLI2, GLS2, GMCL1, GOLGA4, GPBP1, GPC1,
GPR39, GRIN2B, GULP1, H1-10, H4C3, HCFC1, HDAC4, HEG1, HM13, HMOX1, HNRNPA2B1, HNRNPR, HSP90AA1, HSP90AB1, HSPB1, HSPD1, IARS2, ICE2, IDH1, IFNAR1, IFT54, IGF2BP1, IGFBP2, IGFBP3, IGFBP4,
IGSF1, ILF3, INO80D, INPP4B, IPMK, IPO11, IQCB1, KANK1, KCTD1, KDELR1, KIF11, KIF13A, KIF14, KIF16B, KIF1B, KIF20B, KLF5, KLHDC4, KMT2B, KPNB1, KRT18, KRT8, KRTAP11-1, KYAT1, LARGE1,
LARP1, LCOR, LHPP, LMAN1, LMAN2, LMNA, LMNB1, LPIN1, MAGI3, MAML2, MAP4, MAP7, MAPKAP1, MARCHF7, MAVS, MCM4, MCM5, MED25, MEGF9, MEIS2, METTL23, MGAT5, MGME1, MGRN1, MGST1,
MLH3, MMGT1, MORC4, MPG, MRPS11, MRPS5, MRPS7, MRTFA, MSI2, MTCL1, MYH14, MYO1E, MYT1, NAV3, NCAPG, NCAPG2, NCOA2, NEDD4, NETO2, NFIB, NLN, NPEPPS, NQO1, NR6A1, NRCAM,
NRG2, NRIP1, NRP2, NSD2, NSD3, NT5C2, NUCKS1, NUDC, NUP107, NUP153, NUP62, ORAI2, ORC5, OSBPL3, OSBPL9, P3H4, PAFAH1B3, PALB2, PARD3, PARP1, PBX1, PCDHB16, PCLAF, PCSK5, PDE4D,
PDIA6, PDS5B, PFKFB3, PGRMC1, PGRMC2, PHGDH, PI4KA, PICALM, PIGX, PIR, PKM, PLCE1, PLD5, PLEKHB2, PLEKHG3, POLA1, POLA2, POLK, POLR2L, PPP1R12A, PPP1R12B, PPP2R5E, PPP3CA, PRELID1, PRG2,
PRKAR2A, PRKD3, PRKDC, PRPF31, PRPF40A, PRR14L, PRTG, PSMD14, PSMD2, PTGES2, PTGR1, PTMS, PTPRG, PTPRM, PTRH2, QRSL1, RAB10, RAB2A, RAD21, RALA, RANGAP1, RBBP6, RBBP8, RBFOX2, RBFOX3,
RBL1, RBM47, RBMS1, REV3L, RFX3, RMDN1, RNASE1, RND3, RPH3AL, RPL18, RPL32, RPL6, RPLP0, RPS2, RRP7A, RSL1D1, RSPO3, RTN4, RUFY1, RUSC2, S100A10, S100A4, S100A6, S1PR3, SAFB,
SCML1, SEC22C, SEPTIN9, SERBP1, SERPINE1, SET, SETD2, SF3B2, SFMBT2, SHTN1, SIL1, SLC12A2, SLC16A5, SLC25A2, SLC2A13, SLC30A9, SLC35B4, SLC38A7, SLC3A2, SLC41A2, SLC4A1AP, SLC6A4, SLC6A6, SLC7A11, SLC7A5,
SLIT3, SLK, SMAD3, SMAD6, SMC1A, SMG1, SMG9, SMYD4, SNX29, SNX8, SOX9, SPATA7, SPATS2L, SPTBN1, ST8SIA4, STAU2, SUMF2, SUPT4H1, SUPT5H, SYF2, SYT1, TANC2, TDRP, TGIF1, THRB,
THSD4, THUMPD2, TKT, TLN1, TLR6, TMEM184B, TMEM184C, TMPO, TMSB10, TMTC3, TNFAIP8, TNFRSF10A, TNPO3, TOMM70, TRAF3, TRAM2, TRAPPC9, TRIM28, TRIP12, TSC1, TSKU, TUBD1, TUFM, UACA, UBA52,
UBAP2, UBASH3B, UBE2R2, UBL4A, UBOX5, UBXN4, UGDH, UGGT2, UHRF2, UNC45A, UPF1, UQCC2, USP22, USP24, USP47, USP9X, VAC14, VGLL3, VKORC1L1, VPS53, VTI1A, VWA8, WNK1, WNT7B, WWC1,
WWP2, WWTR1, XPR1, XRCC5, XXYLT1, YIF1A, YIF1B, YWHAB, ZBTB38, ZC3H3, ZC3H7A, ZCCHC7, ZDHHC12, ZDHHC24, ZMYND8, ZNF106, ZNF133, ZNF219, ZNF280D, ZNF281, ZNF367, ZNF461, ZNF546, ZNF654, ZSWIM5

Down-regulated or lower (500):
FCGBP, FBXL4, SPAG9, CNKSR3, RSF1, ACBD6, NTRK3, BABAM2, LAMB1, MPRIP, MEF2D, RPL30, GSR, AVL9, EIF2AK2, UBE2E2, LGALS12, CLSTN1, KIF13B, EML2, NEO1, MORF4L1, DLGAP4, TMPRSS4, PCLO,
SDCCAG8, GPATCH8, GNB1, ZMYM2, SOS1, RPS29, NRP1, HDAC8, NACC2, CP, BMPR1A, FAF2, FRMD3, KRT81, TMTC2, GGNBP2, UTY, HECTD1, NUFIP2, MAPK8, RPS17, ETFA, KIFC3, ADNP, RB1CC1,
LIMS1, CTCF, RPL38, PLEC, WIPF1, ESYT2, ANP32A, ABTB2, USP36, THSD7A, COA1, RHPN2, DMWD, TRPM7, ATG7, RAB11FIP1, GTF3C2, C5, CTDSPL2, GFPT1, TCF12, CPT1A, BNIP3L, CNTNAP3B, ARMH3,
ZFAND6, TXN2, KTN1, CDC42SE2, UBE2N, MZF1, CMC2, NUP160, NAP1L1, BICDL1, TAMM41, TRAPPC12, PDPR, SLC4A4, RPL23, SPATS2, EPC1, DENND1A, HERC4, TACC2, TGOLN2, JMJD1C, EDARADD, THADA, PUM2,
TBL1XR1, UTP6, PAPPA, NAMPT, TRIM24, SFTPA2, YWHAZ, OPA3, HIPK3, ATRX, POLR2A, FAF1, TOM1L2, ARFGEF2, LRRFIP2, C2CD3, HSP90B1, MCU, ADD3, FBXO11, SUMF1, LGR4, CCDC57, DAG1, RPS19,
PON2, SIDT1, ABI2, GPRC5A, C1RL, FOXP1, YIPF4, LAMP1, EHBP1, SLC23A1, RUFY2, TMEM87A, FAR1, CTSD, IARS1, CSTPP1, EPB41L5, NUMA1, JUP, EZR, KAT6B, LRRFIP1, NUP98, PRKCA, CDK17,
CELF1, CAMK1D, LRPPRC, MTREX, YWHAE, PCED1B, AKR1C3, CRTC1, GLIS3, ACBD3, FGFR1, IL18, FAM222B, UBE2D2, PALLD, RPL11, ASH1L, MAP2K4, SLC16A4, DDX5, RNASEH1, BCAS3, CACNA2D1, HIP1, IQGAP1,
R3HDM1, USP40, WDR26, JAK1, PIP5K1A, CD55, DOCK5, NCOR1, ELF2, NLGN4Y, VEZT, RPS11, SDC1, TCF7L2, MTERF4, MLPH, EPS8, WSB1, RAB1A, ATE1, APPBP2, ARIH1, PDE8A, PABPC1, HEATR5A,
KYNU, PIP4K2A, XPNPEP3, SMURF2, NSUN6, WWOX, ITGB1, RPL7A, MDH2, NFX1, SANBR, LARP1B, VCP, RPS14, FAM177A1, RPRD2, EEF1D, TFPI, PTPN2, NOSTRIN, SEC11A, FOSL1, ETF1, FBXL20, SCFD2,
BMPR2, PARP4, RPL23A, CSNK2A2, UNK, PHF12, GGT1, CLIP4, MICU1, ENSA, FN1, CPEB4, DGKD, CREM, TASP1, FNDC3B, NTN4, GPRIN3, HSDL2, RERE, TENM3, CSGALNACT1, TTC28, TOP6BL, PLAUR,
MITF, TRA2A, KDM2A, IL6ST, KEAP1, IRS1, LUC7L, GPCPD1, GTF2IRD1, DCAF10, TM9SF3, BAIAP2L1, ATP2A2, RIOK3, SND1, PITPNC1, GOLPH3, TPD52, SLC38A10, TPT1, VSIG10, WASHC4, FBXL17, MAP3K14, MTUS1,
NLK, PUS7, GNAI3, COBL, TNKS2, UBE4A, IGF2BP3, RBM6, ARHGEF28, SQSTM1, OPHN1, CRTC3, RPL13A, MSRB3, IGBP1, TXNRD1, ZNF146, PDK4, PDIA3, MUC5B, THEM4, TDRD3, ZNF618, MZT2A, STX8,
RAPGEF1, TJP1, SMAD2, SLC25A13, DNAJC5, G3BP1, TFDP2, RNF19A, TANK, THOC2, ERCC1, GOLGB1, CUL5, MAP4K3, CABLES1, PPP4R3A, ROCK1, ABCC4, EFNA5, DHRS3, FAM168A, AGFG1, PROS1, PRRC2C, SPIRE1,
SAMD8, PHF14, RBL2, FILIP1, CADM2, RAB11FIP3, POC1B, NF1, RPS9, KPNA4, P4HB, ZNF638, DSCAM, ITGA3, UVRAG, ERBIN, CRIM1, PHF21A, PPP2R2A, DCDC2, METTL16, LLGL2, KANSL1, USP32, TBL1X,
GNAI1, SSH1, TPCN1, DAPK1, ARSD, CACNA1D, ANTXR1, CA12, AKAP12, SBNO1, CHD4, STRN3, SIPA1L3, GLG1, YLPM1, PHLPP2, TAF15, ERC1, ETNK1, TPM4, TET3, PATJ, POLR1A, TOP1, SHANK2,
ST3GAL3, ARID2, PLPP1, LPGAT1, ZNF609, SOD2, UNC13B, RHEB, CLASP2, STAT3, PITPNA, SINHCAF, HERC1, PAFAH1B1, PHF3, RPS6KA3, STAU1, HELZ, MKLN1, GRAMD1B, MAP3K20, CLU, AKT3, GPC6, RFWD3,
RBPMS, CYSTM1, RPL37, SYNRG, TRAK1, RBM39, FGD6, SLC7A6, GRAMD1A, TGFBI, LRP10, PSD3, NR4A2, CDS2, TNFRSF10B, MAP3K2, EML4, GALM, PACS1, TCF25, MTFMT, FLNA, SYNE2, FGG, PTK2,
NR4A1, FHIT, NECTIN2, MYO10, TPI1, UBE2Z, LRBA, FBXO17, SMOC1, ITGB4, XIAP, SEPTIN7, SCARB1, LUZP1, NCOA1, RFX7, ZNF518A, PDLIM5, TMED10, SLA2, SRGAP1, ITGB5, SLC2A3, SELENOI, KNL1,
KDM4C, AHCYL2, POTEF, CLDN2, EIF2A, SOS2, PCYOX1, LITAF, NFAT5, ACTG1, ABCC3, ARHGAP26, CMSS1, ST6GAL2, MUC5AC, MEGF8, ZRANB3, PDE3A, USP53, PHF20, KDM5B, ITPR2, PLCB4, SMIM44, RPS27,
RALGAPA1, GNAQ, BPTF, MYO1D, SPATA6L, PCDH9, SPG11, CORO1C, AGR2, RALGAPA2, ZFP36L2, SUPT6H, ROBO1, BRWD3, TNRC18, RACK1, GRN, NBEA, SKIL, RPS12, FGA, PPARG, SLC22A3, ACAP2, ZBTB20
